Organism: Homo sapiens
Source: Enrichr library RNAseq Automatic GEO Signatures Human
Set type: genes differentially expressed between conditions of a GEO RNA-seq study

Up-regulated or higher (250):
ABCA1, ABTB2, AC010980.2, ADA2, ADAMDEC1, ADAMTS1, ADAMTS2, ADRB2, AGAP9, AKAP7, AKR1B1, ALDH2, ANXA1, ANXA8, ARHGAP10, ARHGAP5, ARL4C, ARVCF, ASAH1, ASIC1, ATP1B1, ATP8A1, ATP8A2, B4GALT6, BASP1,
BEND6, BEX1, BHLHE22, BMP2, C1orf21, C1orf53, CA2, CADM1, CAPN2, CAT, CAV1, CBX2, CCNA1, CCR2, CD36, CD59, CD84, CDH3, CDK14, CDON, CEBPD, CHST2, CITED1, CKAP4, CLEC12A,
CLEC12B, CMSS1, CNR2, COL1A1, COL24A1, CORO2B, CPNE8, CPS1, CPVL, CRY1, CSGALNACT2, CST3, CYBB, CYFIP2, CYP1B1, CYTL1, DAB2, DEF8, DNAH10, DSE, EEPD1, ELMO1, EPHB2, FAM241A, FAM43A,
FAM81A, FERMT1, FGFR3, FHL1, FJX1, FMNL2, FOXA1, FRY, FYB1, FYN, FZD1, GAPT, GCLC, GLIPR2, GNG11, GNG2, GOLGA2P7, GOLGA6L5P, GPAT3, GPC3, GPR141, GPR63, GPR85, GPR88, HAL,
HERC5, HLA-B, HMGB3, HRK, HS3ST3B1, IGFBP2, IGSF10, IL12A, IL7R, ILDR2, JUN, KCNJ2, KCTD17, KIAA0040, KIF21A, KIT, KLF12, KLHL13, KLHL4, LHFPL2, LHFPL6, LHPP, LMO4, LUM, LYZ,
MAEL, MAP4K1, MARCKS, MCOLN3, MEGF6, MEX3B, MFAP4, MGLL, MMP2, MNDA, MPO, MPZL1, MS4A3, MSRB1, MSRB3, MTUS1, NCALD, NCOA4, NDFIP1, NEIL3, NME8, NPDC1, NR2F2, NRP1, NT5DC2,
NXT2, OLIG1, PALD1, PAX6, PCDH7, PCDH9, PCGF2, PCNX2, PDE3A, PDE4B, PDGFRL, PDP1, PELI2, PHC1, PIEZO2, PKIB, PLAC8, POU4F1, PRAM1, PRICKLE1, PRKAR2B, PRRT4, PRSS57, PSTPIP1, PTGER4,
QPCT, RAB11FIP3, RAB3IP, RALGPS2, RASGRP2, RAVER2, RCBTB1, RGS18, RNF130, ROBO1, RP1-152L7.5, RPL22L1, RRS1, RWDD1, SAMSN1, SELENOP, SERPINB10, SERPINB2, SESN3, SH3BP5, SHISA2, SHLD2P1, SIPA1L2, SIRPB2, SLAIN1,
SLC16A9, SLC1A3, SLC22A4, SLC39A11, SLC44A1, SLC7A11, SLC8A1, SLCO3A1, SLITRK5, SLPI, SMARCD3, SMPDL3A, SORL1, SPNS3, SRSF8, SSBP2, ST18, STARD13, STX3, TAGAP, TDO2, TENT5C, TFAP2C, TGFB2, TLR2,
TLR4, TMEM170B, TMEM71, TNFAIP8, TNFRSF19, TNFRSF21, TNFSF13B, TNN, TRIM22, TSC22D1, TSHZ3, TSPAN12, TSPAN13, TSPAN14, TUBB4A, TWIST1, UGT3A1, VAT1L, VIT, VPS35L, ZBED3, ZDHHC23, ZEB1, ZNF33B, ZNF704

Down-regulated or lower (250):
AAK1, ABHD17AP6, ACAT2, ACOX3, ACP3, ACSL1, ADGRE2, ADGRE5, ADGRL3, ADSS1, ALDH1A3, ALPK3, ANO6, ANXA2R, APBB1IP, APLP2, ARHGAP44, ARID3B, ARTN, ASF1A, ATF5, ATP10A, BAZ2B, BCL2A1, BMP8B,
CACNA2D4, CAMKK2, CCDC144NL, CD300A, CD68, CDC42EP1, CDHR1, CHRFAM7A, CLIC4, CNOT6L, CPEB2, CPNE2, CRLF2, CRTC3, CSPG4, CTTN, CYP51A1, CYTH1, DACH1, DCTN4, DDX3Y, DHCR24, DHCR7, DIAPH1, DIP2B,
DLL1, DLX5, DNAJC1, DOCK6, DOCK8, DPCD, DRC8, DUSP7, EDEM1, EGLN1, EMB, ERBIN, ESYT2, ETV5, ETV6, EVPL, FADS1, FADS2, FAM20C, FCHO2, FERMT3, FES, FILIP1L, FLOT1, FLT3,
FOXD1, FOXD4, FOXP1, FURIN, GGA2, GIPC3, GLO1, GMIP, GNA15, GOLGA8H, GOLGA8IP, GOLGA8M, GOLGA8N, GPR84, GYS1, HELZ2, HIP1, HMGA2, HMGCR, HMX2, HMX3, HOMER3, HOXA13, ICAM1, IDH1,
IDI1, IGF2BP2, IL1RAP, INPP5D, INPPL1, INSIG1, IRAG2, ISY1-RAB43, ISYNA1, ITGAM, JCAD, JMJD1C, JMJD6, JUNB, KANK2, KDM1B, KDM4B, KDM5B, KIAA0513, KIF17, LAIR1, LDHD, LDLR, LGALS12, LINC03040,
LONRF1, LSS, LZTS2, MBNL1, MCL1, MEF2C, MEIS1, MEIS2, MIR1915HG, MOV10, MR1, MRTFA, MTMR12, MVK, MYADM, MYBPH, MYO1B, MYO1C, MYO6, MYOF, NAPSB, NCAM2, NCF1, NCF1B, NCF1C,
NDST1, NECTIN2, NEDD9, NFATC1, NIBAN2, NIPA1, NR2F1, NR4A1, NRIP1, PCDHGC3, PCYOX1, PDCD1, PDCD6IPP1, PDCD6IPP2, PDK1, PECAM1, PFKP, PHF10, PHTF2, PLA2G4A, PLAUR, PLEKHH3, PLEKHO2, PLOD1, PLXNC1,
PNPLA6, POU6F1, PPARD, PPFIA4, PTK2, PTP4A3, PTPRN2, PYGL, RAB6B, RANBP9, RBM38, RGS16, RHOBTB3, RLF, RP11-578F21.10, RP11-632K20.7, RUNDC1, SCD, SENP6, SERINC2, SH2B3, SHOX2, SKIDA1, SLC12A4, SLC16A3,
SLC2A3, SLC39A1, SLC5A3, SMAGP, SMIM3, SNX25, SOBP, SOCS2, SP9, SREBF1, SRPK3, ST3GAL1, ST6GALNAC6, STC2, STXBP5, SYNPO2, TBL2, TCEA3, TEAD3, TEC, TGFA, TIFAB, TMEM154, TMEM255A, TMF1,
TNF, TNFAIP3, TNFRSF14, TNIP1, TPM4, TRIB3, TTC28, UBA7, UBASH3B, USP11, USP31, VASP, VGLL4, VLDLR, WBP1L, WHAMMP3, WNK1, XBP1, YES1, ZFP36, ZMYND8, ZNF292, ZNF436, ZNF521, ZNG1A

Gene list: Kmt2A Rearranged Molm14 Dot1L GSE149520 1
Study: GSE149520
